MCF7 AR-42 1ΜM 24H
Homo sapiens, Enrichr library Sciplex Drug Perturbation Signatures 2025

Set type: genes differentially expressed after treatment with a drug or compound
Resource: https://jaspar.elixir.no/

Up-regulated or higher (500):
WDR47, SPRING1, HIF1A, MIDEAS, ATP2B4, TACC1, TIMP3, LRRFIP1, MEIS2, POTEF, UCP2, AUTS2, GPRC5A, TXNRD1, CA4, RIMS2, CD24, SAMD4A, RASSF3, NAB1, CYTH1, CPEB3, CNNM2, HS2ST1, EML2,
PRSS8, SPTLC2, HELZ2, MTHFR, ATP6V1A, SAMD9, RNF149, B4GALT5, MYH14, PARP9, STK39, ERBB4, TMOD2, ZMYND8, SEC24D, GLRA3, ELOVL5, PPM1E, NEDD9, DBI, BACE2, NPLOC4, MARCHF3, NOCT, FGD4,
FBXL18, ADGRG6, RALGAPA2, COL4A6, RPS18, VCL, TMTC2, PSME1, MICU1, COL26A1, PDE5A, ISG20L2, LGALS1, CCDC148, SLC6A14, DNAJC1, NKTR, ITGA3, KIF13B, FRYL, HERC4, ITPKC, SCD, GDPD1, NCOA7,
CSPP1, SNX29, PMP22, FHIT, SLC17A5, TBC1D8, TUBD1, GOLM2, UBE2H, SCPEP1, LPIN1, GNS, TMTC3, LMTK3, SLC11A2, ITGAV, TXNIP, NXPE3, ENPP1, DSCAM, NVL, ELOVL7, HIP1, METAP2, NQO1,
FN1, NR4A1, ACBD3, CLU, MYO1B, RPS5, DENND2C, PALLD, TATDN1, ADIPOR2, ACTN4, SKAP1, ARID5B, FOXO1, PICALM, IFT43, MTUS1, TPM3, NCOA3, ATXN1, PPM1L, RUNX1, EEF2, OTUD7A, YPEL2,
NCEH1, NUBPL, CLTC, CSRP1, F11R, CD36, KDM4C, KIAA1958, ATP2C2, RIPK2, ILRUN, STAT1, AFF1, OST4, DHCR24, CLIP1, TEX14, DPEP2, ZNF292, GDF11, EPB41, SLC12A2, GDE1, TUBA1A, KITLG,
THEM4, BBS9, THRB, HM13, TGFB2, SNX1, SNX27, KRT18, KDM6A, ARHGEF3, H2BC8, RAD51B, ERC2, CGN, FILIP1L, KTN1, SLC9A7, ABL2, G3BP1, LGALS3, RHOC, PMEL, ARMH1, TRAFD1, CA5B,
KDM5B, TRAK2, NPC1, PGAP1, SPTBN2, GIPC1, OSBPL9, MARCHF10, GRIK5, PKD1L2, PLCB1, CAB39, STOM, PGRMC1, RPS28, WASL, SYDE2, BRWD3, NR6A1, PAWR, CAP1, MGST3, ABLIM1, PGPEP1, SLC38A1,
NT5E, MAP1LC3B, RTN3, PEDS1, GATAD2B, KPNA4, PTPN12, HELZ, CLEC3A, MNAT1, PPM1D, PAPSS2, GRB14, PIP5K1A, RDX, JPT1, CD59, CMTM8, KAT2B, DAAM1, ANXA1, SKAP2, SSBP2, BCAM, TTC39C,
WWC3, RTN2, CERS4, ZNF217, KIAA1217, GRN, AFF4, EDA, ZSWIM6, TACC2, HADHA, MFSD8, NCAM2, KRT10, MYADM, SBF2, ATG5, CORO1B, IKZF2, DHRS2, RAB10, SEL1L, SLC26A5, KIF5C, TBC1D17,
MYCBP2, SLC9A1, MAPK10, PPM1K, HMGCS1, ABCB9, ATP6V0A1, PRR14L, POLI, GRB2, TVP23B, NRBP1, ZFYVE28, ERRFI1, RPL38, KYNU, ALDOC, MAN1A2, TNFSF10, SDC4, BSG, SYNJ2BP, MAL2, IFI6, PLEKHM3,
ZKSCAN1, ARHGAP1, DIAPH2, GET1, SLC38A9, RNFT2, PLS1, ELF3, SGPP1, RNF24, PRKCA, MITF, CCDC57, SAMD12, TEAD1, TLE1, CAMK2D, CTNND2, TPM4, NME7, KMT2E, GCLC, ACTG1, PLD3, ATP2B1,
LIPH, CRIM1, TACSTD2, AMN1, CTSH, SGMS1, OASL, DAND5, EXOC6B, PHLDB2, ATP6V0E1, ARIH1, KIAA0513, MYL12A, PIAS1, PPP2R2A, SCARB2, S100A10, C1GALT1, DAD1, PABPC1, GSK3B, WWOX, FBXW7, RPL18A,
PPP1R15B, ABCA12, RERE, RORA, HLA-A, PTGR1, MUSK, TSC22D2, UBL3, MAN1A1, COBLL1, UPK2, ADAM22, KSR1, SUSD4, ERI3, CDH18, NEBL, CCNYL1, NEDD8, FTL, RIGI, PRDX1, LIMA1, SMYD2,
DNM1L, PPM1G, SQSTM1, PCDH7, CDC37, TRAK1, NUCB2, MLLT3, GM2A, ARHGEF12, TNFRSF11B, CPEB4, CDYL, TUFT1, TMEM135, MARK4, TNFRSF10B, ACSL3, SYNPO2, ASCC3, BORCS5, SFTPA2, ULK4, SPIRE2, MAML2,
WDFY2, FBXL2, DTNA, GRAMD1A, SLC50A1, COX6A1, STAT2, BASP1, INAFM1, PLOD2, TKT, CNNM4, SPAG9, UBL4A, NECTIN2, TBL1X, ZNFX1, DOT1L, YIF1B, EPB41L5, RPL3L, MXI1, SCGB1D1, TRIM37, NBEA,
ABTB2, MANBA, SLC38A2, VPS53, HSH2D, ATP6AP1, RPS21, PRKCSH, HMCN1, RAB11FIP1, PSME4, SYTL2, APLP2, ARF4, LDAH, ADGRL1, ZBTB20, TOM1L2, RPS6KA3, EGR1, TASP1, TNIK, SUCO, DKK1, KRT19,
ADAM10, FNDC3B, UBE2B, TOR1AIP2, SGSM1, NR4A3, AFTPH, PPL, SPTBN1, FTO, TRIM2, EXT1, BOLA1, ZHX3, RPL18, BLVRB, PCYOX1, SHROOM3, KREMEN1, GRHL2, UBR1, BCL2L11, ARHGAP12, SREBF1, DCP2,
NFAT5, CD55, CCSER2, USP9X, ARRB1, PLEC, PPARD, ARHGAP26, DHX57, RAPH1, RPS6KB1, PCED1B, ST3GAL1, XPR1, USP25, NABP1, ADGRV1, LITAF, TANC2, HPS5, SCAPER, KMT2C, PLEKHA8, CREB3L2, MIPOL1,
SCD5, FBXO31, CRYBG1, WSB1, EML6, USP53, KLF12, PEAK1, TSPAN14, SMYD3, FOXP1, LOC112694756, ITM2C, PTPRK, HABP4, SLC35F5, SOX4, INTS13, SERPINE1, VMP1, CTTNBP2NL, ZNF281, MPP2, CHST11, DEGS1

Down-regulated or lower (500):
APPBP2, INO80, EPC2, MECOM, FNBP1, ZNF638, FOXJ3, RPN2, MIS18BP1, BRCA1, SUCLG2, HNRNPUL1, UBXN4, ELP2, MYO5C, LGALS12, MAP7, CSE1L, MZT2A, DNMT1, ZNF609, HIPK2, MYBL1, GSE1, ZFR,
CELSR1, TCF25, PRICKLE2, REST, ELAPOR1, SEC23A, TAOK1, SOS1, LRMDA, ST8SIA6, PPDPF, AKAP9, HDGF, PLCB4, PCBD2, VPS72, HUWE1, RPL29, ATAD2B, KAZN, TPD52L1, PFN1, PARD6B, BRIP1, AGO3,
GPHN, DNAJB6, SKA2, MED27, PAN3, ATAD2, ADNP, SEMA3C, AOPEP, ADCY1, SMARCC1, TCERG1, CCNY, RBM39, NAALADL2, MAP3K1, VAV2, UBE3A, COMMD10, TAX1BP1, DSPP, GAN, DDX6, HNRNPF, NAP1L1,
ZZZ3, SIDT1, MAVS, GNGT1, TPBG, ACBD6, CACNG4, ZNF148, PRRC2C, LARGE1, UBE2Z, GLG1, RMND1, ARSD, FANCC, ANLN, FBXW4, BMPR2, ASH1L, SPATS2, STRN3, RAB11FIP3, SQLE, SNX6, CHCHD3,
DNMBP, OSBPL10, ENSA, EHBP1, CELSR2, ZMYND11, ESR1, FGF13, MECP2, UBE2R2, PRLR, DICER1, IQCB1, TP53, NRIP1, RPRD2, LY6E, TRPM7, PNISR, SH3BP5, LARP4B, FOXK2, EIF3A, RAB31, IMMP2L,
GAPDH, ATXN7, RC3H1, LPCAT1, COX6C, PRC1, CAMKMT, SETD2, CEP350, EIF4G3, NCKAP5, VPS35L, TMBIM6, HACD3, PRKDC, NALF1, XPO1, VAV3, TLK1, FXYD3, PIEZO1, RPL8, COPG2, UBA2, RFWD3,
FMN1, ZNF407, SS18L1, IGFBP4, TBC1D5, TMEM64, PTGES2, NUCKS1, CUX1, TFF1, ARMH3, XBP1, BAZ1A, TAPBP, ZDHHC20, RPL12, ANKRD11, PCNT, GLYR1, EMP2, SSR1, IQANK1, HDGFL3, MRTFB, CHD4,
FAF1, PTPRF, TJP1, TOP1, HSP90AA1, TOP2B, LRIF1, ELOF1, APRT, BMP7, MYO5A, RPL30, CDK13, IRS1, ITGB4, INPP4B, UNK, RTN4, DIDO1, RPL32, TNRC18, INTS2, PARD3B, BAZ2B, CUEDC1,
FNBP4, FANCI, KDM3B, MED13L, VTI1A, MACF1, PIK3R1, DOCK1, NPAS3, LARP1, RABGAP1, PRPF6, SMURF1, CANX, USP34, PSMD12, DENND1A, KAT6B, ABR, TAF15, QKI, GABPB2, RPL35, SULF2, TPT1,
CDK12, PTPRG, CTBP2, TMCC1, ASPM, PTPRA, R3HDM1, SIPA1L1, DIP2A, PCNX1, UVRAG, CLIC4, CERS6, SHANK2, TPI1, SPG11, SLC39A6, THSD4, LDLR, ATXN7L1, ARID1A, DLG5, SLTM, NOS1AP, CKAP5,
HMGB1, LDLRAD4, MLPH, KPNB1, XIAP, IGFBP5, NRCAM, PBRM1, DHDDS, NCOA2, DDX17, EVL, RPL15, BIRC6, GPC6, NUP107, BAZ1B, EXOC4, SIPA1L3, CCDC170, FANCA, ANKIB1, RACK1, LONRF2, NUP210,
TRPS1, MROH1, MDM2, ATP9A, DGKH, BPTF, RFX7, ANP32B, ARID2, NRP1, SYNE2, TMPRSS4, TAC4, RPS29, NPEPPS, MKI67, SMARCC2, CDC27, CASK, MALRD1, GTF2I, SMIM14, PDZRN3, POGZ, TPX2,
EIF4B, DDAH1, ERBB3, TET2, EEF1A2, LTBP1, ANKRD17, SERPINA3, GNA14, MYOF, GREB1, PRKAR1B, SENP6, TLK2, CUL3, ARB2A, NSD1, GATA3, R3HDM2, WWP1, RAB22A, LATS1, TFDP2, EEF1D, HSPB1,
PHC3, CMIP, SMAD3, PCSK6, ENOSF1, COP1, RAD21, SPTSSB, SLC7A2, LLGL2, DNM2, FBXL17, SON, CDK6, DEK, CENPF, HP1BP3, TRIM33, TUBA1B, TOP2A, PPP4R3A, DCAF7, MLLT10, CD63, GNAS,
NF1, NR2F2, PBX3, MREG, ARID1B, TRIP12, RCC2, ABHD2, PRRC2B, PMEPA1, XRCC5, ALCAM, HLCS, SLC16A6, ATP2A2, PGR, CCND1, MCM9, CYFIP1, ZBTB35, CSDE1, NXNL2, MSI2, HACD2, ZNF33A,
BTBD7, SPIDR, PPP2R5E, PLXDC2, MTDH, HDAC8, BCAS3, CHD6, CENPP, JAK2, MAST4, ARFGEF1, TGOLN2, TMEM164, AVL9, UBTF, PRR11, RPL23A, TPR, RBM6, WDFY3, IGF1R, EIF4G1, SET, ARTN,
ZZEF1, SFXN2, ATRNL1, NT5C3A, GOLGB1, TUBB, ARL15, SPPL2A, CLDN3, DLG1, EPCAM, NCOA1, TCF12, TET3, PITPNC1, RANBP17, GFRA1, CLASP2, SFPQ, LRP1B, SLF2, FZR1, DIP2C, CMYA5, PATJ,
USP32, EIF4A1, SDK1, GNB1, RBM14-RBM4, KMT5B, SCUBE2, RGS6, MAPKAP1, ASAP2, CREBBP, TAF7, SYT12, RAPGEF1, MRPL13, MACROD2, RPS4X, HECTD1, ZMYM2, SLC24A3, BCAS1, SRPK2, PTK2, RBMX, ZRANB3,
MAP4K3, RPS8, DNAJC22, PCNX4, AGAP1, NSD2, PHIP, TOPBP1, DCDC2, RSF1, WAC, NCOA6, SRSF4, ARHGAP10, ECHDC2, HDLBP, RNASE3, TMSB4X, SMURF2, JMJD1C, PPFIA1, EPS15L1, DDOST, SREBF2, MED13,
CYB561, UGDH, RHOBTB3, PDS5A, SVIL, CNKSR3, ARSG, YWHAE, ZFHX3, RSRC1, SAPCD2, SRRM2, PKN2, SEPTIN9, MTCL2, RXRA, ALG8, TBC1D9B, NHSL1, CRTC1, RCOR1, ADAMTS19, VGLL4, AMZ1, CTSD
